Organism: Homo sapiens
Source: KEA3, L1000FWD kinase drug targets library
Content: genes that change under drugs that target the kinase (L1000)

Genes (459):
A2M, ABAT, ABCC5, ABL1, ACSL1, ACTA1, ACTA2, ACTC1, ACTN2, ADAMDEC1, ADCY1, ADCY9, ADNP, AEBP1, AFP, AGR2, AIM2, AK4, AKAP7, AKR1C2, AKR1C3, ALDH1A1, ALDH3A2, ALOX5AP, ANGPTL4,
ANKRD12, ANP32E, ANXA9, AOC1, APOD, AQP4, ARAP2, ARMCX1, ARTN, ASAP2, ASCL1, ASPH, ATF3, ATP10B, ATP2A1, ATP2A3, ATP2B4, ATP8A1, ATP8B1, AZGP1, BANK1, BBX, BCAS1, BCL11A, BCL6,
BEX1, BTN3A2, C1RL, C2CD5, C5AR1, CA12, CADM1, CALB1, CALD1, CALR, CAMK2N1, CCL18, CCN2, CCN3, CCNL1, CD14, CD93, CDC27, CDC42EP3, CDC42EP4, CDC50B, CDC6, CDH1, CDH11, CDS1,
CEACAM5, CEACAM6, CFH, CHAC1, CHGB, CHI3L1, CHST15, CKLF, CLCN4, CLDN3, CLEC11A, CLEC2B, CLEC7A, CLU, CMAS, CNN3, CNTNAP2, COL10A1, COL11A1, COL15A1, COL1A1, COL3A1, COL9A3, COMP, CORO1C,
CPE, CRISPLD2, CSGALNACT1, CSTA, CTNND1, CTSS, CX3CR1, CXADR, CXCL13, CXCR4, CYBB, CYFIP2, CYP1B1, CYRIA, DACH1, DCK, DCN, DCUN1D4, DDX3Y, DIO2, DIXDC1, DMTF1, DNAJC6, DPP4, DPYD,
DRC9, DSC3, DSE, DSP, DUSP3, EDNRB, EFHD1, EFNB2, EGFR, EIF1, EIF1AY, ELMO1, ELP1, EMX2, ENC1, ENPP1, ENPP2, EPB41L3, EPHB6, EPS8, ERBB2, ESD, ESRP1, EVI2B, EXT1,
F2RL1, FABP7, FAM3C, FBN2, FKBP11, FKBP1B, FLI1, FLOT1, FOSL2, FOXJ3, FOXO1, FXYD5, G6PD, GABARAPL1, GADD45B, GALNT6, GASK1B, GCLC, GCLM, GDPD3, GIMAP4, GJA1, GLIPR1, GLRX, GNPTAB,
GOLGA8A, GPC3, GPR137B, GPR37, GRB10, GREB1, GRHL2, GRIA2, GSTM3, H1-0, H2AX, H2BC12, H2BC4, H2BC8, H4C3, HBB, HEBP1, HGF, HK2, HLA-DOB, HLA-DQA1, HOMER2, HOPX, HOXC6, HSPA2,
IFRD2, IGF2BP3, IGHM, IL1R1, IRF8, ITGA4, ITGAM, JCHAIN, KAZN, KCTD12, KDM5D, KLF9, KLHL2, KLHL41, KLHL9, KRT14, KRT15, KRT17, KRT2, KRT6A, KRT6B, KRT7, L1CAM, LAGE3, LAPTM4B,
LARP1, LCP2, LDB2, LEPR, LGALS3, LGALS3BP, LGR5, LIMA1, LIMCH1, LMO4, LOXL2, LRIG1, LRPPRC, LRRFIP1, LTF, LYZ, MAF, MAFF, MAPKAPK3, MARCHF1, MATN2, MBNL2, MCAM, MCTP1, MEF2C,
METRN, MEX3D, MFAP5, MGLL, MICAL2, MMP11, MMP7, MPPED2, MSL1, MSN, MT1F, MTDH, MTERF3, MUC4, MYBPC1, MYBPC2, MYH3, MYL1, MYL11, MYO5C, MYOF, MYOT, NAMPT, NANS, NCK1,
NDRG2, NEB, NEBL, NELL2, NFIB, NID2, NINJ2, NOAZFP, NPTX2, NRIP1, NSG1, NT5E, NUSAP1, NYNRIN, OLFM1, P2RY13, P4HTM, PACSIN3, PBK, PBX1, PCP4, PCSK1N, PDCD4, PDE4B, PDE8A,
PDLIM1, PDZK1IP1, PEA15, PEG10, PER3, PERP, PF4, PGAM1, PGAP3, PGAP6, PHF20, PHLDA1, PICALM, PIP4K2C, PLAGL1, PLAU, PLCB4, PLEKHJ1, PLLP, PLPP2, PLPP3, PMEPA1, PNMA2, PNMA8A, PPDPF,
PPP1R13B, PRKACB, PRKCB, PROM1, PRPH, PSAP, PSCA, PSMD3, PTDSS1, PTPN13, PWP1, QPRT, RASGRP3, RBM3, RBM47, RBP1, RFNG, RGS10, RGS2, RIPOR2, ROBO1, RPL39L, RPS4Y1, RXRA, S100A2,
S100A8, S100A9, S100B, S100P, SAMSN1, SCD, SCD5, SCG5, SCGB2A2, SCPEP1, SCUBE2, SEC14L2, SELL, SERPINA1, SERPING1, SETBP1, SFN, SFRP1, SGCB, SIK1, SLC16A7, SLC19A2, SLC1A1, SLC1A3, SLC24A3,
SLC25A13, SLC25A32, SLC25A37, SLC2A10, SLC2A3, SLC35F2, SLC6A15, SLC7A8, SMAD1, SMARCA2, SMYD3, SNAI2, SNAP25, SNX7, SORBS2, SORBS3, SORL1, SPAG1, SPARC, SPINK1, SPINT1, SPOCK2, SQLE, SRGN, ST8SIA4,
STOM, SULF1, TACSTD2, TAF15, TAGLN, TBC1D31, TBC1D9, TBC1D9B, TCAF1, TCF21, TCF3, TCF4, TENT5A, TESC, TFF1, TFF3, TFPI, TGFBR2, THAP11, THBS1, TIAM1, TIMP3, TKT, TLE1, TLR4,
TM4SF1, TMEM231, TNFAIP2, TNFSF10, TNNC2, TNNI1, TNNI2, TPM3, TPM4, TPX2, TRIM14, TSC22D1, TSPAN1, TSPAN7, TTN, TUBB2A, TUBB2B, TYROBP, UBE2D1, VCAN, VEGFA, VNN1, WFDC1, WWP1, XAF1,
XIST, XK, XPNPEP1, YWHAE, ZDHHC6, ZEB2, ZNF185, ZNF22, ZNF721

Set: PLK1 LJP002 MCF7 6H:BRD-K55187425-236-02-9:0.4
